Organism: Homo sapiens
Source: Enrichr library LINCS L1000 Chem Pert
Set type: genes differentially expressed after treatment with a drug or compound
Resource: https://clue.io/

Up-regulated or higher (25):
- PODXL (podocalyxin like)
- NEAT1 (nuclear paraspeckle assembly transcript 1)
- HLA-DQA1 (major histocompatibility complex, class II, DQ alpha 1)
- GPX3 (glutathione peroxidase 3)
- HLA-DMA (major histocompatibility complex, class II, DM alpha)
- SQSTM1 (sequestosome 1)
- ICAM2 (intercellular adhesion molecule 2)
- CHMP4A (charged multivesicular body protein 4A)
- TSPAN4 (tetraspanin 4)
- ABCC3 (ATP binding cassette subfamily C member 3)
- ST6GALNAC2 (ST6 N-acetylgalactosaminide alpha-2,6-sialyltransferase 2)
- TPP1 (tripeptidyl peptidase 1)
- CD55 (CD55 molecule (Cromer blood group))
- LCN2 (lipocalin 2)
- TNIP1 (TNFAIP3 interacting protein 1)
- PLAU (plasminogen activator, urokinase)
- RPS4Y1 (ribosomal protein S4 Y-linked 1)
- TM4SF1 (transmembrane 4 L six family member 1)
- CCNG2 (cyclin G2)
- PNMA2 (PNMA family member 2)
- MAFF (MAF bZIP transcription factor F)
- CCN2 (cellular communication network factor 2)
- SLC25A6 (solute carrier family 25 member 6)
- RALGDS (ral guanine nucleotide dissociation stimulator)
- NPIPB3 (nuclear pore complex interacting protein family member B3)

Down-regulated or lower (20):
- TSPYL5 (TSPY like 5)
- GLIPR1 (GLI pathogenesis related 1)
- FAS (Fas cell surface death receptor)
- ALDH1A2 (aldehyde dehydrogenase 1 family member A2)
- PSAT1 (phosphoserine aminotransferase 1)
- DCN (decorin)
- COL3A1 (collagen type III alpha 1 chain)
- FCER1A (Fc epsilon receptor Ia)
- IGFBP5 (insulin like growth factor binding protein 5)
- CA2 (carbonic anhydrase 2)
- HOXA5 (homeobox A5)
- SERPINF1 (serpin family F member 1)
- SFRP1 (secreted frizzled related protein 1)
- SLC7A1 (solute carrier family 7 member 1)
- LTF (lactotransferrin)
- DDIT4 (DNA damage inducible transcript 4)
- GPM6B (glycoprotein M6B)
- FGFR3 (fibroblast growth factor receptor 3)
- KRT13 (keratin 13)
- SERPINE2 (serpin family E member 2)

Gene set: LJP006 MDAMB231 24H-QL-X-138-1.11
